Gene set: C1R
Species: Homo sapiens
Database: Harmonizome dataset CM4AI KOLF21J CRISPRi Gene Perturbation Atlas
Description: complement component 1, r subcomponent.  (NCBI Entrez Gene Database, 715)
Set type: gene perturbation
Association: gene-gene perturbation associations by differential expression of gene A following perturbation of gene B
Measurement: gene expression by RNA-seq

Increased expression (205):
DTHD1 MAP9 OR52H1 CABP4 NANOS2 TRIM10 DCAF4L2 PRODH2 PCDHGB3 AFM EPN1 LRRD1 INHBB PCDHA2 IZUMO4 RLBP1 RS1 OR2A1 TAS2R5 MS4A6E SLCO1B3 GJA8 SLC25A41 PDE7B BMP6
SPHK1 NMUR2 SPON2 OR56A5 FAM9C FGF6 PRSS22 DHRS9 TAS2R10 NPIPA8 CDKN1A RSPO1 GPR22 SLC23A3 SLC5A11 TRPV2 NLRP10 UBA7 KIAA2012 ADAT3 SPDEF VSX2 OR9H1 LORICRIN GUCY1A1
LOC112694756 CCN3 GNGT2 CES4A ELFN2 GIPC3 C2orf72 BNIP5 CATSPERZ CFAP161 CSNK2A2IP DRC5 OR56B2 H3C13 ZNG1E HOATZ DNAAF6 NFILZ CBY2 ADGRG3 C9orf43 CCR3 CDK5R2 RASAL3 C1QTNF1
BHLHA9 DMBX1 CYP3A4 LDHAL6B MAG CCR9 DLC1 CELA2A SMLR1 GC HSPA6 IMPG2 SELL GATA3 DLK2 PRG4 C6 CCR6 OR5A1 KCNA6 ALOXE3 SERPINA6 DSC1 COMP CDK20
CYP26B1 CER1 HOPX P2RX3 PLA1A MUC16 FAM209A C18orf63 CERKL RABGGTB TNR SERPINB12 KCNS1 NOX3 ZNF627 CALHM3 HTR1E FAM135B MUC7 POMT2 NKX6-1 KLHL10 ERVV-1 LMX1B TTC24
MB TMEM163 PDK4 OR52N2 AKR7A3 PLCD4 IL3RA CHRNA1 LRRC15 ITGB7 PHACTR2 CRYBA1 TG DMRT3 IP6K2 NT5C1B OR52N4 NGB SCN3A NR2E3 GH2 SLX1A MED31 GLT6D1 POPDC2
POLG APOL1 RP1 AMACR TRAF3IP3 EIF3CL TMPRSS15 SLCO1C1 NLRP5 NUTM2A WDR20 TGFA ITGBL1 NPPA MEIG1 HGFAC CD22 BCAS1 SMIM22 DES MNX1 PLA2G4D ZMYND10 IRX4 ASCL3
CD177 SPNS3 TAFA5 GARIN5A CNNM4 SH3BGRL3 BIN3 PLK5 FH DGUOK GPR78 ZNF287 ZDHHC14 ENOSF1 NDUFAF8 HAGH CZIB BOC ARL13B USP37 FARSB PCF11 ORC1 VWA8 KCNMB1
ADAMTS18 KIAA1614 CPOX ZER1 MIEN1

Decreased expression (94):
- CATSPERT (catsper channel auxiliary subunit tau)
- PDZD9 (PDZ domain containing 9)
- SH2D7 (SH2 domain containing 7)
- PLEKHJ1 (pleckstrin homology domain containing J1)
- MEI1 (meiotic double-stranded break formation protein 1)
- FBLN7 (fibulin 7)
- TNFAIP3 (TNF alpha induced protein 3)
- ROBO2 (roundabout guidance receptor 2)
- TMEM79 (transmembrane protein 79)
- GNRHR (gonadotropin releasing hormone receptor)
- RFX6 (regulatory factor X6)
- CRYGN (crystallin gamma N)
- PMVK (phosphomevalonate kinase)
- CORO6 (coronin 6)
- PBX2 (PBX homeobox 2)
- MAP2K4 (mitogen-activated protein kinase kinase 4)
- LOC105378220
- LHCGR (luteinizing hormone/choriogonadotropin receptor)
- SLC25A13 (solute carrier family 25 member 13)
- SPMAP2L (sperm microtubule associated protein 2 like)
- IL6ST-DT (IL6ST divergent transcript)
- LINC02762 (long independently transcribed non-coding RNA 2762)
- PRRT1B (proline rich transmembrane protein 1B)
- INKA1 (inka box actin regulator 1)
- DNAI7 (dynein axonemal intermediate chain 7)
- PUS10 (pseudouridine synthase 10)
- GPR34 (G protein-coupled receptor 34)
- ATRIP (ATR interacting protein)
- WDR64 (WD repeat domain 64)
- CD70 (CD70 molecule)
- ACE2 (angiotensin converting enzyme 2)
- HIF1AN (hypoxia inducible factor 1 subunit alpha inhibitor)
- CRACR2B (calcium release activated channel regulator 2B)
- TMEM235 (transmembrane protein 235)
- POLR2J2 (RNA polymerase II subunit J2)
- RNASE1 (ribonuclease A family member 1, pancreatic)
- CITED1 (Cbp/p300 interacting transactivator with ED-rich tail 1)
- DYNC1LI1 (dynein cytoplasmic 1 light intermediate chain 1)
- RAB40C (RAB40C, member RAS oncogene family)
- UBL3 (ubiquitin like 3)
- CERS3 (ceramide synthase 3)
- LAYN (layilin)
- SCML1 (Scm polycomb group protein like 1)
- KIF21A (kinesin family member 21A)
- MEGF10-DT (MEGF10 divergent transcript)
- SNX31 (sorting nexin 31)
- P2RY11 (purinergic receptor P2Y11)
- CCDC184 (coiled-coil domain containing 184)
- ISL1 (ISL LIM homeobox 1)
- CNR1 (cannabinoid receptor 1)
- PRSS33 (serine protease 33)
- B9D2 (B9 domain containing 2)
- SLC22A31 (solute carrier family 22 member 31)
- EBF4 (EBF transcription factor 4)
- DNAJB7 (DnaJ heat shock protein family (Hsp40) member B7)
- APCDD1 (APC down-regulated 1)
- UTP18 (UTP18 small subunit processome component)
- LPAR5 (lysophosphatidic acid receptor 5)
- NLRP9 (NLR family pyrin domain containing 9)
- GPRC5B (G protein-coupled receptor class C group 5 member B)
- C9orf57 (chromosome 9 open reading frame 57)
- APOB (apolipoprotein B)
- OR52A1 (olfactory receptor family 52 subfamily A member 1)
- CARD8 (caspase recruitment domain family member 8)
- EIF2B3 (eukaryotic translation initiation factor 2B subunit gamma)
- CLEC16A (C-type lectin domain containing 16A)
- MYT1L (myelin transcription factor 1 like)
- RPL38 (ribosomal protein L38)
- GDPD4 (glycerophosphodiester phosphodiesterase domain containing 4)
- EHD2 (EH domain containing 2)
- DNAAF3 (dynein axonemal assembly factor 3)
- TRAM1 (translocation associated membrane protein 1)
- AKIP1 (A-kinase interacting protein 1)
- APC (APC regulator of Wnt signaling pathway)
- TUBD1 (tubulin delta 1)
- LCMT2 (leucine carboxyl methyltransferase 2)
- EFNA4 (ephrin A4)
- ACSF2 (acyl-CoA synthetase family member 2)
- SURF1 (SURF1 cytochrome c oxidase assembly factor)
- TET1 (tet methylcytosine dioxygenase 1)
- NFKBIE (NFKB inhibitor epsilon)
- IFI27L2 (interferon alpha inducible protein 27 like 2)
- LTB4R (leukotriene B4 receptor)
- ADPRH (ADP-ribosylarginine hydrolase)
- SYNJ2BP (synaptojanin 2 binding protein)
- PRB3 (proline rich protein BstNI subfamily 3)
- ACSL6 (acyl-CoA synthetase long chain family member 6)
- SEMA4F (ssemaphorin 4F)
- NOVA2 (NOVA alternative splicing regulator 2)
- GLDC (glycine decarboxylase)
- MSH5 (mutS homolog 5)
- ADAMTS4 (ADAM metallopeptidase with thrombospondin type 1 motif 4)
- CLDN12 (claudin 12)
- SLC25A44 (solute carrier family 25 member 44)
